# CPC008 VCAP 6H-ncgc00186101-01-10.0

Organism: Homo sapiens
Source: Enrichr library LINCS L1000 Chem Pert
Set type: genes differentially expressed after treatment with a drug or compound
Resource: https://clue.io/

Up-regulated or higher (14):
ADAM20, ADAMTS7, AMDHD2, BNIP3L, CALU, CCDC144A, CD4, CMPK1, DDX3Y, GDPD5, KIF5C, PLS1, REX1BD, SLC22A1

Down-regulated or lower (4):
TRAPPC6A, ULK2, PTPRJ, FBXO11
